# CRCGN009_HEPG2_24H:H16

Organism: Homo sapiens
Source: Harmonizome dataset Carcinogenome Chemical Perturbation Carcinogenicity Signatures
Set type: small molecule perturbation
Association: gene-small molecule perturbation associations by differential expression of gene following small molecule perturbation
Measurement: gene expression by L1000 assay

triphenylphosphine oxide 2.52 um perturbation at 24 h in HEPG2 (Carcinogenome)

Increased expression (28):
HERC6 ABCC5 DYNLT3 INPP4B BACE2 BZW2 LCN2 GPATCH8 SQOR DYRK3 CHEK2 TATDN2 SLC5A6 SYNE2 CBR3 MYLK PLSCR1 P4HTM ATP11B PEX11A RFNG CCNF MAST2 TIPARP MRPL42
CCL2 ANO10 FXYD1

Decreased expression (28):
IARS2 PCNA TLR4 CCNB2 RALA CDC20 LOC124907782 HERPUD1 TLE1 CNDP2 FASTKD5 NISCH PEG10 TARBP1 RBM15B HMGCS1 GOLT1B CAB39 STON1-GTF2A1L CA10 RRP12 ZMIZ1 ERC2 AKAP4 PRPF4
TAF13 DDX4 GK2
